LJP009 HT29 24H-dabrafenib-0.04
Homo sapiens, Enrichr library LINCS L1000 Chem Pert

Set type: genes differentially expressed after treatment with a drug or compound
Resource: https://clue.io/

Up-regulated or higher (104):
- UCP2 (uncoupling protein 2)
- CP (ceruloplasmin)
- BASP1 (brain abundant membrane attached signal protein 1)
- ENPP1 (ectonucleotide pyrophosphatase/phosphodiesterase 1)
- CCDC92 (coiled-coil domain containing 92)
- SAT1 (spermidine/spermine N1-acetyltransferase 1)
- LCN2 (lipocalin 2)
- RB1CC1 (RB1 inducible coiled-coil 1)
- MXI1 (MAX interactor 1, dimerization protein)
- KLHL24 (kelch like family member 24)
- CARMIL1 (capping protein regulator and myosin 1 linker 1)
- ABHD4 (abhydrolase domain containing 4, N-acyl phospholipase B)
- GRAMD2B (GRAM domain containing 2B)
- TNFSF10 (TNF superfamily member 10)
- APBB2 (amyloid beta precursor protein binding family B member 2)
- VGLL4 (vestigial like family member 4)
- TST (thiosulfate sulfurtransferase)
- MGST3 (microsomal glutathione S-transferase 3)
- PIK3IP1 (phosphoinositide-3-kinase interacting protein 1)
- MTSS1 (MTSS I-BAR domain containing 1)
- ACKR3 (atypical chemokine receptor 3)
- C6orf62 (chromosome 6 open reading frame 62)
- SLC44A4 (solute carrier family 44 member 4)
- CDKN1C (cyclin dependent kinase inhibitor 1C)
- BCL6 (BCL6 transcription repressor)
- ATP6V0E1 (ATPase H+ transporting V0 subunit e1)
- CFB (complement factor B)
- IFI6 (interferon alpha inducible protein 6)
- DDX17 (DEAD-box helicase 17)
- TRAK2 (trafficking kinesin protein 2)
- BDH2 (3-hydroxybutyrate dehydrogenase 2)
- RETREG1 (reticulophagy regulator 1)
- KCTD3 (potassium channel tetramerization domain containing 3)
- CASP7 (caspase 7)
- CHMP6 (charged multivesicular body protein 6)
- HBP1 (HMG-box transcription factor 1)
- H2BC5 (H2B clustered histone 5)
- BEX1 (brain expressed X-linked 1)
- WASHC3 (WASH complex subunit 3)
- IDH1 (isocitrate dehydrogenase (NADP(+)) 1)
- CBLB (Cbl proto-oncogene B)
- ATP9A (ATPase phospholipid transporting 9A)
- NBR1 (NBR1 autophagy cargo receptor)
- MEIS1 (Meis homeobox 1)
- ERBB3 (erb-b2 receptor tyrosine kinase 3)
- DNAJC12 (DnaJ heat shock protein family (Hsp40) member C12)
- YPEL5 (yippee like 5)
- PLAAT4 (phospholipase A and acyltransferase 4)
- ROBO1 (roundabout guidance receptor 1)
- GULP1 (GULP PTB domain containing engulfment adaptor 1)
- TPP1 (tripeptidyl peptidase 1)
- BIRC3 (baculoviral IAP repeat containing 3)
- RAB9A (RAB9A, member RAS oncogene family)
- SLC26A2 (solute carrier family 26 member 2)
- ZNF185 (zinc finger protein 185 with LIM domain)
- LY75 (lymphocyte antigen 75)
- PDCD4 (programmed cell death 4)
- TMC5 (transmembrane channel like 5)
- SESN1 (sestrin 1)
- ITFG1 (integrin alpha FG-GAP repeat containing 1)
- PTP4A2 (protein tyrosine phosphatase 4A2)
- GREM1 (gremlin 1, DAN family BMP antagonist)
- IRS2 (insulin receptor substrate 2)
- SERPINB1 (serpin family B member 1)
- CITED2 (Cbp/p300 interacting transactivator with ED-rich tail 2)
- S100A7 (S100 calcium binding protein A7)
- BAZ2B (bromodomain adjacent to zinc finger domain 2B)
- ERAP1 (endoplasmic reticulum aminopeptidase 1)
- SEC22B (SEC22 homolog B, vesicle trafficking protein)
- ACVR1B (activin A receptor type 1B)
- RASGRP1 (RAS guanyl releasing protein 1)
- BTG1 (BTG anti-proliferation factor 1)
- YWHAE (tyrosine 3-monooxygenase/tryptophan 5-monooxygenase activation protein epsilon)
- TUBA1A (tubulin alpha 1a)
- COL11A1 (collagen type XI alpha 1 chain)
- NREP (neuronal regeneration related protein)
- VPS13B (vacuolar protein sorting 13 homolog B)
- CTSA (cathepsin A)
- CD55 (CD55 molecule (Cromer blood group))
- MVP (major vault protein)
- PAPSS2 (3'-phosphoadenosine 5'-phosphosulfate synthase 2)
- FOXO4 (forkhead box O4)
- H2AC25 (H2A clustered histone 25)
- GRN (granulin precursor)
- SCAND1 (SCAN domain containing 1)
- NBPF10 (NBPF member 10)
- CDKN2C (cyclin dependent kinase inhibitor 2C)
- ERBB2 (erb-b2 receptor tyrosine kinase 2)
- KDM5A (lysine demethylase 5A)
- RSRP1 (arginine and serine rich protein 1)
- QPRT (quinolinate phosphoribosyltransferase)
- PDZK1IP1 (PDZK1 interacting protein 1)
- SOX4 (SRY-box transcription factor 4)
- SLC3A1 (solute carrier family 3 member 1)
- CCNG2 (cyclin G2)
- NAV2 (neuron navigator 2)
- PRKCI (protein kinase C iota)
- FCGBP (Fc gamma binding protein)
- ACLY (ATP citrate lyase)
- ISG15 (ISG15 ubiquitin like modifier)
- CAPG (capping actin protein, gelsolin like)
- N4BP2L2 (NEDD4 binding protein 2 like 2)
- PSAP (prosaposin)
- CHN1 (chimerin 1)

Down-regulated or lower (67):
ABCE1, AKR1B10, ALB, ALDOA, ANO1, ASNS, C1QBP, CCNA2, CD320, CD34, CDC20, CDK1, CHEK2, DDX10, DDX21, DUSP6, EGR2, EIF1AX, FABP5, FOSL1, FST, FXYD5, GCLM, GINS2, HPRT1,
HSPD1, IER3, IGHM, IGL, KCTD12, LTF, MAD2L1, MCM2, MCM4, MCM6, MS4A1, MYC, NME1, NOLC1, ODC1, PAICS, PAX5, PCNA, PHLDA1, PLK1, POLD2, POLE2, PRNP, QDPR, RCC1,
SERPINB5, SERPINE2, SLC7A11, SLC7A5, SNRPB, SPARC, SRM, STK17A, TCL1A, TCN1, TCP1, TGFBI, TIMP3, TNC, TRIP13, UBE2S, YKT6
